# BRD-K25811799

Organism: Homo sapiens
Source: Harmonizome dataset LINCS L1000 CMAP Chemical Perturbation Consensus Signatures
Set type: small molecule perturbation
Association: gene-small molecule associations by differential expression of gene following small molecule perturbation
Measurement: gene expression by L1000 assay

Increased expression (215):
IFT22 LOXL1 TCEAL4 UCP2 JAG1 HEG1 AREL1 RBM8A BAHCC1 TAGLN EBNA1BP2 MPZL1 TRAPPC12 IQSEC1 SEC31B DMTN TENM4 GPR157 STARD7 NUP133 LINC01963 TMEM131L COL4A3 ADARB1 MFHAS1
SASH3 GNAZ LHPP APPL1 UNC13A NPY SIGLEC8 BBX KRT8 DIPK1A ZER1 GRAMD4 VPS16 IGLL1 RSAD2 EPB41L2 TPM1 ASIC1 DNAAF5 RBM15B DDX54 ENTPD3 ZNF337 CDS2 SLAMF1
VPS33B RAB3B CCND1 CELF3 APPBP2 MEGF8 MICAL1 MYH11 MMP7 ESF1 TMEM74B RNF2 POMGNT1 SETD6 TCF4 PTPN6 PCMT1 PPP1CB NCAN LBH HES2 PPME1 PARD3 CTSZ USP20
DENND3 ABHD2 CCDC81 RNF216 TASP1 MPP1 MFAP5 KLF13 LDLRAD4 CNKSR1 DPEP1 SYBU KIF3A NDP STS PDLIM3 NOP56 LRRN2 PSG4 H2AX CUL9 TMOD1 SORL1 PPP4R1 AKAP1
HMHB1 SMG7 TM7SF3 BRINP2 KATNIP CELF1 SIPA1L1 INPP5A BAZ1A ENDOD1 MAN2A2 DPH2 CACNB4 LGALS3 FLII DYNLL1 IDH3B ACTA2 EVI5 B4GALT2 RASGRP1 MTM1 IL20RA CCNA2 ITGA8
CENPB RNF123 NUP210 SLC4A1 NFASC RHOBTB3 CACNA1I MAN2C1 ACVR2B SLC38A10 ARHGAP26 LRRK1 PCSK7 CAPN1 DLG5 PLN NUAK1 SH2D2A ATP10A TBC1D16 ZBTB7A FAT2 ATRX FAM171A1 VPREB1
S100A14 ILF3 TCF7 TPCN1 INF2 NTM LTBP2 ELF4 GSTM4 NUP62 TARDBP LGALS3BP HECTD4 GJA1 CES3 AP1G2 KCNA5 IQCE GRK6 CALCOCO1 FANCA MICAL2 E2F3 LY75 SHC3
FAM168A FAAH DDRGK1 NINJ2 PFKP ADAM19 TASL PILRB GCN1 RAI2 COL4A4 RGS16 GPM6A MTCL2 PKM TNF ST6GAL1 KLHL3 SULT1A2 NR3C2 SFN NACC2 PMPCA TSPYL5 VAV3
RBM41 PIP5K1C DOK4 HMBS CCDC7 HBB EXT2 INSR CCZ1B POLRMT KIAA0930 MID2 BGN TADA2A EMID1

Decreased expression (345):
DDIT4, MAGEL2, LRIT1, MTO1, XIAP, GNS, RHEBP1, PRKAG1, ZNF391, HTR7, SOX5, MYEF2, RIT1, ZFAND3, WDR33, ASCC1, GPR37, MTHFSD, CD300C, SDF2L1, ZNF189, DISC1, HERC2P3, DUSP11, SIGLEC6,
SLC35B1, TFG, TMEM208, RAB9BP1, ZNF215, ASIP, MRPL49, NPM3, LRIG2, THAP3, EPHX3, PPWD1, GNGT1, ZNF140, PGGT1B, ZNF212, RS1, ST8SIA2, DAP3, ZNF549, TMEM39A, PSMB7, POT1, CAPN6, IL6ST,
RIOK2, ZKSCAN3, SOX30, PCDHA6, RBM28, SPATS2, BCL6, CNGB1, ZNF184, EIF2S2, KANSL2, STMN1, DERL2, DAZL, RYR1, H4C7, PLEKHH3, BRAF, B9D2, SNTG2, NUP160, TRMT44, IL21R, ABITRAM, FOXN3-AS2,
PARP11, DPH5, BET1, ZNF460, RPL11, RAP1B, GTF2H4, SSR2, ADARB2, ROR2, DNAJC7, ZCCHC8, PRDM13, CYP7A1, TMX2, RBM23, ZNF207, TTC17, HNRNPA1, DNASE2, GZMM, GANAB, MOCS2, TMPO, PSMD5,
NFYA, PPIA, CNPY2, CYP2F1, DBT, PTH, PTGES3, HAX1, ABHD4, SLC3A2, CEBPB, MYC, PPEF2, SLC39A1, ADGRG6, FNTA, CRCT1, ZFP36L2, LIPF, COPS2, INHBE, ZNF770, ERBB3, CALU, KLHDC10,
MMP14, KLF3, PTTG2, GPR25, NDUFS4, GALR3, ARPC3, KLK14, MED8, BNIP1, HERPUD1, KLK13, RPL19, PCDHA3, MAGEA1, CRYBA1, GABRR1, BRME1, SMIM2, MTHFR, PDIA3, RBM48, GPATCH3, NAB2, MAGEA10,
CLEC2B, PGCKA1, AK2, FGF23, H2AC6, ADAMTS12, CCNH, NCK2, PDIA2, CBLIF, MPHOSPH10, XCR1, AVPR2, SERF2, RAD21L1, METTL16, CDC6, GABPB1, MIS12, SUPT4H1, HUS1, PARP16, ANKRD7, HROB, SLC22A11,
EIF1B, CHAD, AGPAT4, CHEK1, P2RX6, TMEM59, NDFIP1, MAGOH, DNAJB9, ZFP69B, PELO, IL36RN, INHA, UFC1, LANCL2, KLHL11, VENTXP1, GFRA2, ALG5, SRP14, ZBTB25, ATG12, ZNF134, EXOSC8, PKD2L2,
UBE2D3, LSM8, NSA2, EIF1, SFMBT1, SCRT1, CEBPG, RNF7, MRPS18B, HDAC3, RBMXL2, RAC3, OR2F2, PTENP1, TRNAU1AP, DNALI1, PAGE1, TEF, SLC25A21, RXRG, LUC7L2, S1PR5, ZNF41, TMEFF1, ZNF614,
RXYLT1, SLC30A10, ADM2, ADRA1B, CA3, PIP5K1A, ZBTB14, MTNAP1, SNHG32, TCF12, CTDSP2, PBOV1, CCDC59, LIAS, KLHL36, ASB7, LRRC3, GALR2, VAMP5, BMP5, CLCA3P, FAM215A, TAB2, GPR63, R3HCC1L,
DONSON, PDPN, IVL, CCT2, XPOT, MAGOHB, ATXN7L1, HBE1, STEAP1B, SPC25, CASP4, KLK12, GTF3C3, METTL4, CDC23, ELL2, UQCRC2, TLR6, RAD23B, RPS9, ATF4, KLK5, SOX14, TACO1, RPL23A,
SREK1, TEX12, LLPH, ALDH4A1, RPAIN, SCAND2P, TM2D1, NR2C2, ACOXL, ICE2, GPATCH2, MIA, BPESC1, RTCA, HADHA, STYXL1, UBE2I, UTS2, MCTP1, ALOX12B, COL2A1, ZKSCAN4, CFAP68, PYGO1, RPLP0,
LRP4, STAG1, ATP6V1G1, IGFBP3, H2AC13, NELFA, SKA1, STXBP6, BANP, TNFSF18, UTP25, C22orf31, TAPT1, PSORS1C2, TLR8, SLC7A11, GPX5, ATP8B3, CFHR5, ALKBH1, ABT1, ZSCAN31, TJAP1, OSER1, MAGEB3,
PPID, THNSL2, PLK4, GOSR2, CUL1, IL17B, PRRG3, PSAT1, LHFPL2, PDE7B, EZH2, TXNDC15, TRAF4, MAGEC3, BUD23, SSR1, RNF114, CCDC70, BAG3, OARD1
